# Ornidazole_NCI-H2347

Organism: Homo sapiens
Source: Harmonizome dataset Tahoe Therapeutics Tahoe 100M Perturbation Atlas
Set type: drug perturbation
Association: gene-drug perturbation associations by differential expression of gene following drug perturbation
Measurement: gene expression by RNA-seq

Ornidazole perturbation in NCI-H2347 cell line (Tahoe Therapeutics)

Increased expression (100):
FNDC3B, GRB10, TRIO, TSC22D2, FAM13A, VEGFA, MYH9, NDRG1, TFG, PTK2, ASPH, RNF145, ERRFI1, NAMPT, DYRK1A, RBPJ, BHLHE40, ZNF292, PABPC1, HNRNPA1, COPA, MAP4K5, NAV2, KMT2E, DHX15,
HNRNPDL, PLEC, MSN, PGK1, UPP1, MAP4K4, APLP2, PPARD, UBA6, TOP1, FLNB, RCOR1, TPM3, NUP58, KDM6A, PTP4A2, DCBLD2, FXR1, PKM, WAC, MARCHF6, EEF1A1, MXD1, GPBP1, QKI,
HUWE1, AKAP13, SETD5, RPL3, TOP2A, HSPA8, ELL2, RYBP, ZFAND3, SMG7, CCNY, TRA2B, MAL2, NCKAP1, UBE2E2, RICTOR, TNIP1, RYK, ABTB2, CLIP4, KRT8, HIF1A, USP9X, PUM1, ZFP36L1,
MBNL1, RACK1, SSBP2, SLMAP, PPP2R2A, TBL1XR1, CDC73, HNRNPA2B1, UBR5, PAPOLA, AHDC1, GBE1, RAD21, SEC23A, PTPRJ, RAD23B, MSMO1, CTBP2, CCNL1, DSCAM, EIF3E, MKLN1, PARD3, NRIP1, YAP1

Decreased expression (100):
- FTL (ferritin light chain)
- HSPA5 (heat shock protein family A (Hsp70) member 5)
- FN1 (fibronectin 1)
- FTH1 (ferritin heavy chain 1)
- GAPDH (glyceraldehyde-3-phosphate dehydrogenase)
- ITGA2 (integrin subunit alpha 2)
- TMSB10 (thymosin beta 10)
- HSP90B1 (heat shock protein 90 beta family member 1)
- S100A6 (S100 calcium binding protein A6)
- MT2A (metallothionein 2A)
- TPT1 (tumor protein, translationally-controlled 1)
- RPLP1 (ribosomal protein lateral stalk subunit P1)
- IFI16 (interferon gamma inducible protein 16)
- BZW1 (basic leucine zipper and W2 domains 1)
- LOC112694756 (uncharaterized LOC112694756)
- IGFBP3 (insulin like growth factor binding protein 3)
- SDC4 (syndecan 4)
- LAMB3 (laminin subunit beta 3)
- PARP14 (poly(ADP-ribose) polymerase family member 14)
- YWHAZ (tyrosine 3-monooxygenase/tryptophan 5-monooxygenase activation protein zeta)
- SOX4 (SRY-box transcription factor 4)
- CSTB (cystatin B)
- RPL35A (ribosomal protein L35a)
- TMSB4X (thymosin beta 4 X-linked)
- HMGA1 (high mobility group AT-hook 1)
- IFI27 (interferon alpha inducible protein 27)
- F11R (F11 receptor)
- SERPINB1 (serpin family B member 1)
- RPS6 (ribosomal protein S6)
- BLZF1 (basic leucine zipper nuclear factor 1)
- IFITM3 (interferon induced transmembrane protein 3)
- RAB11FIP1 (RAB11 family interacting protein 1)
- FBXO32 (F-box protein 32)
- RPS19 (ribosomal protein S19)
- ALCAM (activated leukocyte cell adhesion molecule)
- TXNIP (thioredoxin interacting protein)
- IFITM1 (interferon induced transmembrane protein 1)
- CD2AP (CD2 associated protein)
- LMO7 (LIM domain 7)
- RPL34 (ribosomal protein L34)
- GNAS (GNAS complex locus)
- BASP1 (brain abundant membrane attached signal protein 1)
- S100A10 (S100 calcium binding protein A10)
- RPLP2 (ribosomal protein lateral stalk subunit P2)
- HLA-A (major histocompatibility complex, class I, A)
- CD55 (CD55 molecule (Cromer blood group))
- TPM4 (tropomyosin 4)
- ATP1B1 (ATPase Na+/K+ transporting subunit beta 1)
- SMURF1 (SMAD specific E3 ubiquitin protein ligase 1)
- INPP4B (inositol polyphosphate-4-phosphatase type II B)
- HLA-E (major histocompatibility complex, class I, E)
- RRBP1 (ribosome binding protein 1)
- IFI6 (interferon alpha inducible protein 6)
- MACC1 (MET transcriptional regulator MACC1)
- CLDN4 (claudin 4)
- ARF1 (ARF GTPase 1)
- TAX1BP1 (Tax1 binding protein 1)
- DDX60 (DExD/H-box helicase 60)
- RPL12 (ribosomal protein L12)
- PDIA4 (protein disulfide isomerase family A member 4)
- ISG15 (ISG15 ubiquitin like modifier)
- TACSTD2 (tumor associated calcium signal transducer 2)
- MYO1E (myosin IE)
- ACTG1 (actin gamma 1)
- TUBB4B (tubulin beta 4B class IVb)
- S100A11 (S100 calcium binding protein A11)
- AHNAK (AHNAK nucleoprotein)
- PLAUR (plasminogen activator, urokinase receptor)
- DSG2 (desmoglein 2)
- HLA-B (major histocompatibility complex, class I, B)
- MAP1B (microtubule associated protein 1B)
- ARL6IP1 (ARL6 interacting reticulophagy regulator 1)
- RPL32 (ribosomal protein L32)
- COPB2 (coat protein complex I subunit beta 2)
- H1-0 (H1.0 linker histone)
- GNAI2 (G protein subunit alpha i2)
- CRABP2 (cellular retinoic acid binding protein 2)
- STAT1 (signal transducer and activator of transcription 1)
- EIF1 (eukaryotic translation initiation factor 1)
- CANX (calnexin)
- LGALS1 (galectin 1)
- LY6E (lymphocyte antigen 6 family member E)
- TNFRSF10D (TNF receptor superfamily member 10d)
- RPL8 (ribosomal protein L8)
- FNBP4 (formin binding protein 4)
- COXFA4L3 (cytochrome c oxidase associated subunit FA4L3)
- ABCA1 (ATP binding cassette subfamily A member 1)
- HDLBP (high density lipoprotein binding protein)
- VGLL3 (vestigial like family member 3)
- CCND1 (cyclin D1)
- KRT19 (keratin 19)
- CTSS (cathepsin S)
- RNF213 (ring finger protein 213)
- SMIM14 (small integral membrane protein 14)
- FBXL20 (F-box and leucine rich repeat protein 20)
- CDCP1 (CUB domain containing protein 1)
- SLC38A1 (solute carrier family 38 member 1)
- MX2 (MX dynamin like GTPase 2)
- RPL36 (ribosomal protein L36)
- ZBTB20 (zinc finger and BTB domain containing 20)
